# BRD-A94709349_-666_MCF7_6.0_h_10.0_um

Organism: Homo sapiens
Source: Harmonizome dataset LINCS L1000 CMAP Signatures of Differentially Expressed Genes for Small Molecules
Set type: small molecule perturbation
Association: gene-small molecule associations by differential expression of gene following small molecule perturbation
Measurement: gene expression by L1000 assay

Increased expression (18):
1060P11.3, CLCA1, UGT2B17, PDGFRL, CLCA4, H1-2, ORC1, COL5A2, PEG10, CPE, TFAP2A, GPNMB, NEB, MEF2C, ACTG2, SPINK1, DIPK1A, KRT13

Decreased expression (8):
STAT1 BASP1 ZMAT3 KRT7 ME1 CYP1B1 PDLIM5 TGM2
